Organism: Homo sapiens
Source: Enrichr library Sciplex Drug Perturbation Signatures 2025
Set type: genes differentially expressed after treatment with a drug or compound
Resource: https://jaspar.elixir.no/

Up-regulated or higher (498):
COL4A5, PRIM2, NME3, NKAIN1, HUWE1, NSRP1, DPEP2, HSPA5, PDIA3, RAB3D, TRIM33, PTTG1IP, ACACA, RPS8, SDK1, RPS24, SLC24A3, CBX3, MAPK1IP1L, MOSMO, CSDE1, SLC9A7, CEP192, COL12A1, TMEM131,
DNMBP, TMEM117, PTK2, TOR1AIP2, CIZ1, MED13L, LPCAT1, INTS1, SPTLC2, FMN1, RPS27A, DCTN1, ADAM10, CTSB, ATF7IP2, PPP3CA, TYW1, RPL13A, GREB1, BABAM2, PCDH7, CD24, RPS20, USP32, PSMD5,
EEF2, CHCHD2, MICU2, ZFP36L2, SERPINA3, SSH1, PRR11, THOC1, CACNA1D, LDLRAD4, PHF3, NIN, HIP1, R3HDM1, COP1, COG7, IGBP1, EPCAM, RCAN2, TFF1, SHISA9, DTNB, NFIB, IFT140, LRBA,
SLC52A2, EVL, XIAP, PDIA6, PTMA, HNRNPUL1, GFRA1, CDKAL1, PTGES2, SPATS2, CNDP2, NSMCE2, PARN, ANKRD28, CRABP2, NDUFAF6, TRIM28, FKBP4, UBAP2, OSBPL9, VPS39, FAM174B, PKP4, TYW1B, SSR2,
SLC7A2, BARD1, CHST15, PIK3CB, MORC2, YIPF4, ADNP, FAM168A, PFKL, SVIL, CELF1, PSMC5, ADAMTS9, RPL12, EVI5, SEMA3C, RHOT1, MRTFA, EXOSC6, MAVS, ITFG1, SDCCAG8, KIF3B, MYO5C, RMND1,
FANCD2, SIL1, CPT1A, PHACTR2, GALNT3, HERC1, SLC4A10, AK8, SLC38A1, RAD21, CYB5D2, H1-0, ULK4, PSIP1, DSCAM, SYBU, H2AX, ZNRF1, LRP5, YME1L1, BSG, KANSL1, TANGO2, SRSF4, PTPN3,
MTDH, PHF20, PTPRK, ZNF217, ASPM, ZNF83, SCAPER, MALRD1, MAPK6, NOP58, ARFGEF1, RPL4, NUBPL, SH3D19, TCF25, RPL37A, RPS12, TTLL10, CUEDC1, RPS14, VIRMA, KCNK6, MIPOL1, MESD, SPDEF,
RPRD2, SZRD1, USP34, ZC3H13, ATP8B1, PAN3, ELP2, RSL24D1, TMSB4X, SNX3, ZMYND8, ARSG, CRK, CCNI, WDR43, CTDSPL2, BRIP1, TET2, MLPH, RBPJ, MPP2, SRSF9, RTF1, RPS6KA3, MYO9A,
TNK2, SERINC3, AFF1, FBXW8, ACBD3, ARFGEF3, NEO1, SBF2, ST6GALNAC2, CXXC5, SLC37A1, OSBPL1A, AGPAT3, FTH1, PIAS1, PTBP2, L2HGDH, HECTD1, SLC38A9, CDV3, ACVR1B, MYDGF, LRRFIP2, MDN1, ARB2A,
STX8, OSBPL10, USP8, PROC, SMYD3, SLC35E1, CDC27, SEC24D, KMT2C, MBTPS1, PRKD2, CCDC170, NXNL2, RPL11, LRP6, NF1, DNAJC7, NPM1, TRIM16, CSTPP1, ZNF43, PCBP2, TRPS1, WIPF1, DENND1B,
EIF4E2, RAB22A, SCD, RPL23, SUPT16H, ADCY9, MSI2, TAF1D, EMP2, GPHN, KDM5A, ANAPC4, SLC35H1, RPS23, KDELR1, RASSF8, TPT1, XBP1, SBNO1, SACK1B, MOB1A, TXNIP, HDLBP, SLC71A2, PRRC2C,
SMARCC1, TASP1, RPL7A, RBPMS, IER3, PLD3, DLG1, NT5C2, CNOT10, TNPO3, SUCLG2, EMCN, ATG10, RAI1, PLIN3, INF2, APP, RPS2, APBB2, SULF2, USP48, EXOC4, CLPTM1L, AFF4, TIAM1,
PUM3, SLC9A2, SCUBE2, RACK1, RPS11, NUCB2, RSL1D1, DDX55, DDB2, CTNNA1, DEPTOR, NACA, ALG2, VPS72, EIF2AK1, SGCG, UCP2, MTFR1, ITGB5, TAX1BP1, PITPNC1, PCLO, KDELR2, PRPF3, GNA12,
LRP1B, RPS6, RPN2, BAZ1A, HSP90AB1, PDE8A, RERE, ATXN7, MORF4L1, RPL3, GTF3A, NUP62, FTL, CTSD, RMDN1, IMMP2L, TUG1, INTS2, LDAH, VPS13B, DOCK6, RPS18, ITFG2, BAG3, PSMD1,
ACBD6, SLF1, PSMC3, TICRR, SMIM7, DEK, CMSS1, RARA, PRKAR1B, ARHGAP11B, ADAMTS19, PRLR, ANKRD11, POGZ, CCND1, PARP1, CENPE, BMP7, THBS1, ANK3, PIK3R1, ZNF16, ATP1A4, ATP5MC2, RBMX,
CCND3, MICU1, MYL12B, HACL2, VGLL4, NECTIN1, TMBIM6, SPTBN1, SLC35E3, PLXDC2, TMPRSS4, PHC3, ADARB1, P4HB, ARHGAP44, KHDRBS1, RBM3, HMMR, PABPC1, IQGAP1, EXOC3, PICALM, LOC112694756, MTSS1, SYT10,
ARID5B, CALM1, CERS6, ZC3H14, RPL5, AP3B1, DSPP, ELP4, ST8SIA4, PTPRJ, MAST2, HELLS, YIF1B, AZIN1, CYB561, PCNP, SAMD1, MRPL13, GXYLT1, ZNF141, RPS21, CCN5, LRRC58, PPIP5K2, BRI3BP,
PTPRG, TRPC1, TTC39A, BICRAL, LRP10, MFSD8, DIP2C, SENP1, SRRM2, ATE1, MAST4, RPL6, FHIT, BRCA2, ARPC2, SLC39A6, REV3L, POTEF, DAD1, ROBO1, RPL26, KRCC1, AUP1, TMEM64, PEAK1,
LARP1, SMARCE1, MRPL20, PREX1, GABPB1, ATMIN, FREM2, KNTC1, LMBR1, INSR, NAA50, STRBP, GABPB2, TXNDC12, DTNBP1, STC2, NUCKS1, SNX29, VAV2, AFAP1, ZBTB7A, ABCA12, NR6A1, LRCH1, MAP2K5,
GYS1, SET, CDCA4, ZNF407, TOP2A, IGFBP4, ZFP36L1, MAP3K1, MTMR4, PRPF6, RPS3, ATG14, RPL18, KAT6B, ATAD2, GAPDH, NUP85, TRAM1, RHPN2, TM9SF3, MCC, RPL15, ATXN3

Down-regulated or lower (498):
CLTC, SEC31A, PRKDC, PKM, EEIG1, RAB10, NEDD9, NPNT, PARD6B, MED13, DENND4C, PIGT, TSC22D1, DDX6, SMURF2, BTBD9, PITPNA, GNS, PBX3, FAF1, PPP2R5E, SIPA1L1, TPM3, FBXO33, HLCS,
BMPR2, MAP3K5, PI4KA, VDAC1, SPIRE1, CACNG4, PRKCA, HSH2D, MAP4K5, TAF3, PIP5K1A, SLC25A25, ATXN7L1, PER2, NRDC, ERN1, PARD3B, NCBP1, BTBD7, KDM2A, LAPTM4A, ESR1, RHEB, HIVEP3, MRPL41,
RPS16, SCAF1, KRT8, ZNF367, GRB2, STXBP1, RBM28, TANC2, TSC22D2, PLEKHA5, USP14, PPM1L, CDYL, MPZL1, KDM4C, CCSER1, PRC1, PRKX, APOD, ZNF146, WWC1, CHURC1, THRB, VMP1, IFI27,
ACTN4, SMC4, DGKZ, CEP290, IP6K1, XPO4, SREBF1, ARL3, BTRC, FKBP5, CLIC4, NUFIP2, ZMYM2, PARD3, TMEM65, FRYL, YWHAB, ASL, CACNA1C, ODR4, SNX1, LGALS3BP, MECP2, RAB14, NRIP1,
TPM1, BUD23, RNF115, SF3B2, GNG5, SYAP1, CCDC6, NHERF1, THOC7, SIK3, ESYT1, PANK2, ARIH1, ELOF1, SLC25A32, SOX4, EPHA6, PRKCE, GPATCH8, PAFAH1B1, LPP, SQSTM1, ROCK1, SERPINA2, FANCC,
PPP1CA, RAB3GAP1, ZNF708, AVL9, RHOBTB3, PTCD3, UBE2G1, HADHA, ICA1, SOS2, SMIM44, RAB11FIP3, SFSWAP, GATA3, GATAD2A, LGALS3, NUP210, RBM47, PMEPA1, ARID1A, NHSL1, CSPP1, YWHAZ, MLEC, SS18L1,
LMTK2, KIAA0232, IQCB1, ACAP2, SEPTIN9, PPM1G, UPF3A, RAP1GDS1, UBE2G2, FAM222B, MRPS25, TAOK3, ORAI2, COPE, ACTG1, PCDHB16, VDAC2, MCU, POLDIP3, RPLP2, STAU1, ATP5MC1, DSTYK, MACF1, TRA2A,
CPSF1, JMJD1C, PPM1H, TGOLN2, CAPZB, MMP16, BTN3A3, ANAPC16, GATAD2B, NMD3, ECE1, SEC16A, KDM5B, SOS1, CADM1, STAM2, GPR107, FUT8, FBXO42, ZNF431, EIF3B, MSH3, RBM4B, IFI6, APPBP2,
SEPTIN6, SRGAP1, RCOR1, TRIP11, BIRC6, LATS2, MCM3AP, MDM2, UBC, NUMB, ANKIB1, MAP7, DAAM1, RASSF3, TAMM41, RFX7, PIGN, PGRMC2, MYO1E, BRWD1, TTC27, TJP3, ELK4, ST3GAL1, B4GALT1,
FGD6, EZH2, AFDN, DCTN4, SORT1, VTA1, OAS3, MAP3K2, RANBP17, SRSF10, LAMP2, ZNF703, NUDC, PPP6R3, PLXNA4, KRT19, PARP9, PARP14, SIAH2, NBAS, ARGLU1, GRHL2, DPM1, CA12, KDM3A,
SUPT20H, KIF13A, UBE2H, ZBTB1, GFOD1, ATG7, SUCLG1, YTHDC1, XRN2, ACTR3B, NCOA1, OSBPL8, GON4L, VTI1A, ADGRL1, HSP90AA1, NELFE, EPHA4, TLE1, ATXN1, MAGT1, ANKRD13C, ANKRD17, NDC1, CSNK1A1,
FN1, UBE2L3, BBX, PDS5A, EEIG2, HERC6, UBE3A, LMAN2, DTNA, NAALADL2, PLOD2, ITPA, ARHGEF12, ATP6V1C1, NRG3, CMIP, OGA, CDC42, MBD5, CLSTN1, SPPL3, HERC4, SFXN1, FOXK1, AOPEP,
GRHL1, EIF2AK2, RAB1A, EZR, QSER1, FRMD6, MED12L, TBC1D9, ISG15, CLIP1, COG5, TLK2, SELENOS, PCNT, DDHD1, IGSF3, KAT6A, PRRC2B, UBE2Z, GEMIN5, PDLIM5, NUP160, SERINC5, AKAP8L, CNOT4,
ADGRV1, DHX37, BICDL1, HSPB1, GNB1, AGR3, RPS29, DSTN, TPM4, RPS6KA5, TESK2, RPL30, TRIM56, EMC3, IDI1, MKI67, ITGAV, GPRC5A, UBL4A, WDR59, CDK4, INTS8, ADAR, ARF4, AP1AR,
ATOSA, NFAT5, HELZ2, ASCC1, TOB1, RBM15, ZCCHC7, SLC12A2, SMARCC2, CPEB3, PDLIM7, HM13, GDI2, RAB2A, LPGAT1, CAMSAP2, FRK, DMXL1, NIPBL, UBA2, SNX6, AGR2, DCDC2, IPO4, NAV1,
WDR26, BCAS4, USP9X, TRIM25, SAP130, VCL, BAIAP2L1, ATP5F1A, EIF4G3, TTC28, SFXN5, STAT1, HIF1A, TRIP12, LIN7A, TUBB4B, SIPA1L3, WWP2, STK39, NPLOC4, MIDEAS, EXOC6B, PRSS23, ERRFI1, FANCM,
H3-3B, GAN, CAMK2D, NRDE2, ANKRD50, SPINT1, CTTN, PRRC2A, CLPTM1, INPP4B, RAD18, DDX24, DENR, CENPP, AREG, CCDC91, MREG, FOXO3, NDUFAF2, SKIC3, RPS6KB1, SUPT6H, E2F3, YLPM1, RNF216,
RIPOR3, DOP1B, DMWD, KRT80, RTN4, PGCKA1, FNDC3A, NFX1, STRN3, LITAF, ELF2, DNMT3A, ISG20, RPL29, ULK1, CREB1, PAK4, MED6, USP7, PPM1D, PHYKPL, ITGB4, ALCAM, TNRC6C, PSMB7,
ATL2, CDC73, CABLES1, STIL, TANGO6, WASHC5, MYH9, ARL15, CSNK1D, UBE2D3, MON2, KIF20B, SLC4A7, ZNFX1, GUSB, SPSB1, AARS1, SLC12A9, GOLGA4, KLF6, RBFOX2, DIAPH1, PIP4K2A, KLHL13, TUBB,
CSNK2A2, PHF12, MAP4K3, CFAP161, UBTF, WASL, ITPKC, DHX32, RABL6, CPLANE1, EPN2, LDLR, LLGL2, CCT2, NALF1, LRIF1, TMEM184B, TBL1XR1, CDK13, CYBA, IGFBP5, CFLAR, BCAS3

Gene list: MCF7 CIMETIDINE 10NM 24H
